Gene list: LJP006 MCF7 24H-GSK-2126458-10
Species: Homo sapiens
Database: Enrichr library LINCS L1000 Chem Pert
Set type: genes differentially expressed after treatment with a drug or compound
Resource: https://clue.io/

Up-regulated or higher (163):
ANKRD10, OSER1, ACKR3, TSKU, HIVEP2, TIPARP, GCC2, ELANE, SIK1, KLF7, DUSP5, KYNU, CCNG2, RIGI, GAB2, KLF5, PDZK1IP1, MKRN1, WDR45, STX1A, CSGALNACT1, AREG, ALOX5AP, YPEL5, CEACAM6,
SERPINB1, DDIT3, SMAD3, MAP3K8, TSC22D3, IDS, ERBB3, BDKRB2, KLF6, NCK2, CBLB, RIOK3, BTG1, HERC6, CAST, HLA-E, OPTN, WSB1, FOS, DUSP4, HBP1, IFI6, ADM, IER2, RSAD2,
RALGDS, SOX4, GOLGB1, SQSTM1, IFRD1, SOX9, HSPA6, GADD45A, MT1X, PDLIM5, ARAP2, CXCL8, MT1F, MAP7, ATF3, TNIP1, MAFF, MXI1, EGR1, MAP4K4, PMAIP1, EFNA1, H1-0, ABCC3, LAMA3,
PLSCR1, AKR1B10, JUND, APPL2, PGGHG, FOXO4, SYNGR3, ADAM28, ZFP36, RARRES1, CD44, RND3, TDRD7, RAP1GAP, PNRC1, GSDMB, OAS1, HECA, NR4A2, ATF4, KDM3A, JUN, POLR1D, S100P, SELENOP,
MX1, SPATA20, RHOB, CCNL1, ZNF277, ISG15, CYLD, NR4A1, H2BC8, FOSB, MT1M, SLC7A11, SNHG32, DUSP1, KLF2, CCNB1IP1, AZGP1, GBP2, NFIL3, VAT1, VEGFA, MFAP5, BAG1, BHLHE40, KLF9,
KLHL24, CTSL, HBD, KLF4, GABARAPL1, DDX60, NFKBIA, ISG20, GADD45B, DDIT4, PPP1R15A, ITPR3, SAT1, MIR22HG, KLF10, PTPN2, CD55, HMOX1, LCN2, KLF11, MAP1LC3B, RB1CC1, N4BP2L2, NUPR1, HES1,
IER5, STEAP1, IFI27, NDRG1, BCL3, JUNB, MX2, DHRS3, IRF9, ERBB2, ARHGAP12, EIF1, LXN

Down-regulated or lower (101):
C3 SCML1 TRIP13 EPB41L2 PKM MREG SORL1 RFC3 FABP5 ENO1 PCLAF NCAPH RIOX1 CDC6 PPP1R3C SKP1 MCM10 NELL2 POLE2 OIP5 CDK1 RRM1 ASF1B TYMS PRDX3
SPC25 SKP2 ATAD2 PAICS CSE1L FABP7 EFEMP1 CAPN1 MEIS2 TK1 CCNA2 MCM2 FAH DHCR7 LIG1 DTL HPRT1 JCHAIN VRK1 SNRPD1 BIRC5 TFRC ATP5IF1 DUT PEG10
SUV39H1 RANBP1 FEN1 TACC3 MYBL1 MCAM PDGFC RRM2 FANCI TUBB MCM4 MCM6 MYBL2 EBP NR2F1 PLK1 TMPO CCND1 NAT1 FH MTCH2 CXCL14 SNRNP25 PNMA8A TIMM8B
SRSF7 LMNB1 H2AX MYCBP PRPS1 DSCC1 GINS1 PCNA ZWINT CCND2 SERPINA1 ICMT AKR7A2 BRCA1 NME1 GINS2 B3GNT1 SRM SHCBP1 CDCA4 CDC25A PBK GGH POLR2E CDC20
ARL3
